# SLC29A3

Organism: Homo sapiens
Source: CM4AI KOLF21J CRISPRi Gene Perturbation Atlas, Harmonizome

Up-regulated genes (273):
A3GALT2, ABCA13, ABCG8, ACAN, ACOT12, ACTL10, ADAD2, ADAMTS2, ADIPOR2, ADRA1B, ADRB1, ADRB3, AMPH, ANK1, ANKRD65, ARHGAP36, ARIH1, ASB9, ASPHD2, AVPR1B, BANP, BGN, BRD10, BTN1A1, C11orf16,
C17orf114, C1QTNF1, C22orf31, C2CD4C, C5orf24, CABP4, CAMK2A, CARNS1, CASTOR2, CCDC61, CCDC81, CCDC9B, CD69, CDCP2, CDK13, CEBPE, CEMP1, CEP295NL, CEP89, CERKL, CFAP52, CFAP97D2, CFHR2, CHI3L1, CHN2,
CIMIP5, CLDN11, CLEC2A, CLRN1, CLXN, CNDP1, CNR1, COL10A1, COL19A1, COLGALT2, COPS7A, COX8C, CPM, CRYAA, CSF3R, CSK, CTSW, CYP27B1, DCUN1D3, DDTL, DDX43, DGAT2L6, DNAJC12, DNAJC18, DNAJC5B,
DYNLT4, EBF2, EDN1, EMCN, EMP2, ETV1, EVPL, F2RL3, FAM131C, FAM180B, FAM43B, FCER1G, FCN3, FICD, FMO2, GABRB2, GALNT9, GALR2, GH1, GJC2, GPR22, GPRC5D, GRAP2, GTF2A1L, HEATR9,
HES3, HGD, HSCB, HSD17B3, ICAM4, IGFL4, IL21R, IL36G, IL3RA, INSM1, JAKMIP1, KANK2, KCNA7, KCNMB1, KDF1, KDM6A, KIF21A, KLF1, KLHDC8A, KLHL2, KLK5, LGALS9, LHX2, LILRB3, LIX1,
LMOD3, LOC122526780, LOC124906892, LOXL3, LRRC26, LRRTM1, LTB, LYST, MACROH2A2, MAGEB1, MAMLD1, MANEA, MAP3K7CL, MARCHF10, MCEE, MCOLN3, MDFIC, MEIS2, MELK, MGAT4A, MISP3, MLIP, MLLT3, MMP26, MXRA7,
MYOCOS, NDRG1, NFAM1, NFIX, NMUR1, NPFF, NRSN1, NUDT17, OOSP3, OR13J1, OSGIN1, OSTN, OVCH1, P2RX2, P2RY6, P2RY8, PAMR1, PAPOLG, PAX7, PCSK1, PCYT1A, PEX5, PGBD2, PGBD4, PIRT,
PITX2, PITX3, PIWIL1, PKD2L1, PLCE1, PMP2, PNLDC1, PNPLA1, PPP1R3G, PRCD, PTPDC1, PTPRQ, RAB44, RAD18, RAG1, RAX, RBBP6, REELD1, RELN, RGPD5, RHOJ, RIPPLY2, RLN1, ROPN1L, RSAD2,
SAA1, SCGN, SCNN1G, SCUBE2, SELL, SERPINB5, SGCA, SH3GLB2, SHC4, SHD, SIGLEC11, SLC35G5, SLC37A2, SLC5A4, SLC6A18, SLFN5, SLX1B, SNAI2, SPAAR, SPAM1, SPHKAP, SPMIP10, SPOCD1, SPRR2F, SSTR1,
ST6GALNAC2, SVOP, SYNE2, SYT15B, TAS2R5, TBXA2R, TERB1, TFCP2, TGM4, TICAM1, TKTL1, TLDC2, TLE6, TM4SF18, TMED6, TMEM132D, TMEM176A, TMEM191C, TMEM215, TMIGD3, TMPRSS3, TMPRSS6, TNFRSF6B, TNFSF10, TNMD,
TRIB1, TSNAXIP1, UCP3, UPK3A, USP44, VIT, VSTM2A, WNK4, ZBTB26, ZBTB34, ZC3HC1, ZFP90, ZGLP1, ZNF324, ZNF562, ZNF583, ZNF682, ZNF784, ZNF792, ZNF804A, ZNF85, ZNF98, ZPBP
